Gene set: BB-73-ZW70_0.01uM
Species: Homo sapiens
Database: Harmonizome dataset NIBR DRUG-seq U2OS MoA Box Gene Expression Profiles
Description: Dose=0.01uM (Novartis)
Set type: drug perturbation
Association: gene-drug perturbation associations by differential expression of gene following drug perturbation
Measurement: gene expression by RNA-seq

Increased expression (7):
- FKBP1A (FKBP prolyl isomerase 1A)
- RPLP2 (ribosomal protein lateral stalk subunit P2)
- SURF1 (SURF1 cytochrome c oxidase assembly factor)
- TNNI3 (troponin I3, cardiac type)
- RPS9 (ribosomal protein S9)
- RPS21 (ribosomal protein S21)
- POLR2I (RNA polymerase II subunit I)
